# GSE135030 11 V 2 FLUDARABINE HUMAN

Organism: Homo sapiens
Source: Enrichr library RummaGEO DrugPerturbations 2025
Set type: genes differentially expressed after treatment with a drug or compound
Resource: https://rummageo.com/

Up-regulated or higher (748):
WDR35, NAV2, LTBR, ADGRL1, ZNF112, NUDT16, MAPK13, SLC2A5, HS6ST1, VDAC2, ARHGEF28, HTR2C, ZNF736, IRX5, ZNF217, BCHE, C4B_2, LMO3, MYO1E, THRA, KIF3C, NLRP4, SLC44A5, CGB2, SH3YL1,
MPZ, PLCXD1, ADM2, DBNDD1, FERMT2, MAPK3, GORAB, ACSS1, HLA-DRB4, GLCE, IDH2, KRT18, EPM2AIP1, RGPD8, ZNF639, SHMT2, OR2V1, ZNF208, MSI2, LAMP5, INPP4A, NAP1L2, LRP5, TPRA1, CYB5R2,
OLFML2A, DAPK2, MYC, GPRASP2, NCS1, C20orf204, CD274, TLNRD1, RAB36, CALCOCO1, GYPE, ZNF318, HOMER3, CDCA7L, PITPNC1, BMF, CLVS1, MARCHF9, TLR9, TSPAN12, RAI14, MTCL2, DYRK1B, KIF26A, SSBP2,
NR6A1, ZNF717, TOPBP1, GPD2, ZNF629, TMEM170B, NRXN2, KLHL15, TFG, PYM1, C8orf33, GAREM2, ABTB2, MCM7, P2RY8, CD226, DPYD, RGS14, GPR162, NIBAN2, EMID1, SDC1, ZNF385A, PRKCB, CKAP4,
OSER1, ACAA2, ZNF525, TUT4, FBN2, NLGN2, RORA, C1D, WDTC1, ANO10, ACOT1, FKBP5, LRRC4C, ZFTA, TGFBR3, LRG1, MBD4, RPL22L1, FOXO4, IL7, DACT1, NFATC1, PHF10, ANKH, DIPK1B,
NACC2, ABTB1, CCDC50, GATM, RHOBTB3, SLITRK5, HLA-DRB3, NIBAN1, LRRTM4, CAMK1D, DNAJC14, ABCA3, MICAL3, SMIM3, NAPRT, DCAF8L2, C8orf88, ARHGEF9, GDF11, PADI2, ARHGEF17, DTX3, RYK, KDM6A, MARCKSL1,
HDAC11, ACP3, ARSD, MLIP, OTOGL, MTA3, DVL3, ARHGEF25, EDNRB, TIMMDC1, VAV3, TNFSF12, TP53INP2, MERTK, CLN3, NCBP2AS2, OXTR, SMARCB1, RBMS2, NPIPA5, PANX2, PITPNM1, TCF7L1, RAB13, FCGR2B,
USP46, SNN, TSPAN3, PLPP5, GCSAM, SYN1, DCHS2, SPIC, GGA1, BDH1, PIMREG, ECE1, PDGFD, LRRC49, KREMEN2, SLC23A1, PDE4A, ATP8B2, KCNQ5, PLCL1, SULF1, TEX13D, CYTH3, SNX22, CCDC85C,
SPTBN2, INPP5F, TNS1, EXPH5, PRDM11, GDPD5, KDM5B, TMOD1, KLHL23, DYNC2I2, ZNF219, BUB1B-PAK6, FUZ, ZNF358, RPS6KA5, HCLS1, CERCAM, BMP8B, PIK3AP1, MAPRE3, TMT1B, DMKN, SGSH, RAB11FIP3, NFKBIZ,
LMO7, TMT1A, CPXM1, KLF9, RFXAP, LONP1, NCF2, GBP4, MGLL, SKIL, YPEL3, LLGL1, SPIN3, F12, MSRB1, AQP9, LARGE1, PLXNB1, GAB2, MPST, EHBP1, CORO2A, NEXMIF, SLC7A5, DAPK1,
TMEM143, ZBED1, ADAM23, SALL2, PPFIBP2, TMEM120A, CAMSAP3, ST3GAL5, TNFSF13, GPR173, CCDC42, GPSM1, MAP4K4, OR51B5, KIF22, SLC22A31, PCDH18, NOL4, ZNF532, FAM133A, UBXN7, SLC24A1, GRAMD1B, CACNB4, DGKH,
QPRT, KLF13, EPHA3, PLS3, CCDC69, TRIQK, CRLF2, CD80, TFE3, ZNF710, TSPAN18, GPR157, PRKG1, PA2G4, LDOC1, XPO6, MARCKS, ADAMTS17, THNSL2, ALDH1L2, LRP3, CUX1, GATA3, ZXDB, FCHO2,
IFT80, TFDP2, SLC7A7, HMCES, CCND1, KCNIP2, ARHGAP6, MYO3B, RNF157, RASSF4, RAPGEF2, UTS2B, SNCAIP, NRSN2, DENND2D, COPG1, CCDC74A, IQCE, ABHD8, TTC14, SACK1H, ZNF213, FKBP4, FRMD6, SPATA20,
TMEM176A, CNN3, CRTC3, EPN2, FAM9C, GADD45B, TBC1D10B, TGFB1I1, FURIN, MAP3K4, CADM4, SIMC1, TXNIP, CLMN, WWTR1, EPHA4, TCTN2, ROBO2, EPB41L5, ERAP2, GLUL, CERS6, RASA3, SEMA6C, LRFN1,
MEX3A, MEIS3, ADCY8, RGS3, SINHCAF, SNX18, IGSF3, KIF21A, PIGR, ANXA2, CELSR2, FCGRT, AK4, DCUN1D1, HID1, CYS1, SERTAD2, NBEA, MBOAT2, MAP3K8, GALNT15, EVC2, ARHGEF5, TBC1D16, JUP,
PKN3, CHRNB1, TCFL5, MDK, DAAM1, GNA11, CMTM3, CASTOR2, TNFRSF13C, RPS26, FYB2, SMARCC2, SLC7A11, BMPR1A, PXMP2, MELTF, CTIF, SAXO6, LPGAT1, CAND2, SMG9, SLC25A6, SEMA4G, CD27, RIPOR2,
ORMDL3, PTPRF, PTOV1, HTR1F, PGM3, ENAM, MAGEF1, SSR3, STAC3, PTPRC, MACROD1, DENND3, PSTPIP2, TDO2, MYRF, COL11A2, PEX5, ARHGAP18, ACCSL, LTBP4, TCF7L2, KRABD5, MYG1, PPM1H, PRRX1,
SLC19A2, FOXP2, DPYSL2, SYNPO, ITPK1, CDC42EP4, DCXR, SOX12, DDR2, STK32C, DBN1, FCRLA, MEIS2, AEBP1, B4GALNT1, MRPL36, KIF5A, AXIN2, CELSR3, HLF, OCLN, ALDH2, SLC35G2, VAMP5, KDM5C,
FBXL19, GSE1, MXD4, KANK2, B3GNT7, DDR1, CHML, NR1D2, ZNF100, DPH1, LHFPL2, LAMC1, PHACTR1, PFN2, CPLANE1, KATNAL1, JARID2, CTPS2, COMMD3-BMI1, MID1IP1, PTPRJ, MMAB, PLOD2, JSRP1, CPEB3,
SMOX, LDLRAD4, TOM1L2, ACVR2B, ARPC1A, PRKCA, NEURL3, PON2, NDST1, ACAD11, PLEKHG5, SPEF2, ADIRF, RALA, HIP1R, USP43, AICDA, TBC1D1, PTK7, ITPRIPL2, P3H4, PLXNA1, MBNL3, RASGRP2, ARHGAP44,
PILRA, ARHGAP17, H1-10, SPRY1, RGS9BP, GPX7, KRT7, SHC1, CD83, ZNF768, VASH2, CBY1, FOXO3, PLCB1, NHSL3, SOX18, NR2F6, IRAG2, ACSF2, COCH, TXLNB, CDK4, TRIO, SLC25A37, NFAM1,
NFKB1, CXCR5, PLEKHA7, PTPRS, POLK, FKBP9, MAGEA3, ZNF254, ZNF391, CTSF, DOCK6, DGLUCY, ZBTB47, KL, PTPN18, CFH, STX1B, SPIRE1, ARHGAP24, ITGA1, BHLHA15, PEAK1, KLHDC3, ALDH3A2, CREB3L2,
LYPD6B, KALRN, ASMTL, MEGF8, CES5A, LMBR1, CDK2, STRADB, SLC25A36, TBL1X, TBC1D4, CRYM, CBFA2T3, ATF5, TCF19, TNRC6C, CBX2, LRRC8C, METRN, PIK3R6, LRRC8B, PRLR, TNIP3, LARP6, LTBP3,
MFAP2, ANKS6, GGT7, STAT6, STEAP3, XIRP2, DNASE1L3, SCAMP5, PRR14, UTS2, LILRB4, HDGFL3, THOC3, GNAZ, PCBP4, PYCR1, ZNF880, PTAFR, GTF2IRD1, GBE1, KAT6B, FNDC3B, DNAAF9, CD79B, NCK2,
PHGDH, BIN1, NMT2, CTDSP2, NECTIN1, MZB1, INSR, CD55, WDR11, JPH4, FBXO10, GBP6, CTNND1, TMEM176B, TSPAN14, PCDHA4, FUOM, TIE1, RAB42, TRIM9, PM20D1, CDKN1B, LPIN1, ANKRD28, GNL1,
CCDC120, OGFRL1, ENG, ZNF660, ECHDC3, ANO3, KLF8, TCTN1, KHDRBS2, NCALD, GAD1, ELOVL6, RECK, PDGFRB, KLHL6, BBOX1, SNX15, ATP1B1, CD276, ATP11A, BEX4, LIN7A, KCNN1, MUC13, DNMBP,
FMO3, ULK2, ZG16B, FKBP10, COMMD2, BACE1, PPP1R26, UTS2R, VPS37D, MSL3, SLCO5A1, ZNF496, RB1CC1, ATP2B4, NTN1, TTC7B, PLEKHG3, ADCY6, MAZ, GIGYF1, PSTPIP1, TNIK, AMOTL1, TP63, SLC43A1,
ZFAT, PRR5, ZNF841, MYADM, MFN1, CYB561, IRF5, CDKL5, OAT, SNX29, VANGL2, JMJD1C, GLIS2, TMEM119, TRIM31, EPB41, SPINT2, IFNGR2, HIP1, FZD9, CACNB3, PTP4A3, PAGR1, ITGB5, MAP1B,
ARMCX2, EEF2K, FCER2, ID2, H4C15, ZEB2, LRP6, ATP2B1, TNFAIP2, CD200R1, CFAP47, NEBL, IGFBP4, ITPR3, ACOT2, GPR183, SIGLEC10, RNF43, RABAC1, WDR19, USP13, COL5A1, SIX4, KCNK1, SIX5,
LRCH2, ESRRB, RTL6, NUCB2, BHLHE22, ABHD6, ZNF486, BAZ2A, COL1A1, CLIC4, OSBP2, CHPT1, CFAP91, STX2, ZBED3, ELAVL2, PSIP1, SELENON, EDIL3, KCNH2, GNG7, TENM1, BLVRA

Down-regulated or lower (1527):
A2M, AASDHPPT, AASS, ABCA1, ABCA7, ABCB1, ABCB4, ABCC9, ABHD3, ABLIM1, ABR, ACADM, ACBD7, ACD, ACER2, ACHE, ACKR1, ACKR4, ACOXL, ACTA2, ACTN1, ACTN4, ACTR2, ACTR3, ACVR1,
ACY3, ADA, ADA2, ADARB2, ADGRD1, ADGRE1, ADGRE5, ADGRG5, ADGRG6, ADGRL2, ADO, ADSL, ADSS2, AFAP1L2, AFG2A, AGK, AGPAT4, AIM2, AK1, AKAP5, AKAP6, AKIRIN1, AKNA, AKT3, ALOX5,
ALPK2, ANAPC7, ANK3, ANKFY1, ANKRD13C, ANKRD30A, ANKRD34A, ANKRD44, ANKS1B, ANO5, ANOS1, ANTXR2, ANXA1, AP1S3, AP4E1, APAF1, APBB2, APELA, APLF, APOBEC3C, APOL6, ARAP2, AREG, ARFGEF2, ARHGAP20,
ARHGAP23, ARHGAP26, ARHGAP32, ARHGDIB, ARHGEF12, ARHGEF6, ARID1A, ARL17B, ARL4C, ARL6IP5, ARMCX4, ARPC1B, ARPC2, ARPC4-TTLL3, ARRB1, ASAH1, ASAH2B, ASCC3, ATF7-NPFF, ATL1, ATM, ATOX1, ATP10D, ATP13A1, ATP6V1B2,
ATP7A, ATP7B, ATP8A1, ATP9A, ATRX, ATXN1, ATXN7L1, AXL, B2M, B4GALT1, BACE2, BACH2, BANK1, BARX2, BASP1, BAZ1A, BCL11B, BCL2L11, BCR, BEND4, BHLHE41, BLCAP, BLK, BMP2, BMP2K,
BMP5, BMP6, BMS1, BPNT1, BRI3BP, BRMS1L, BSG, BTBD10, BTBD3, BTBD6, BTG2, BTN2A2, BUB1, BZW2, C12orf75, C14orf132, C1GALT1, C1QL3, C4A, C5AR1, CABYR, CACNA1D, CACNA2D1, CACNB2, CACNG3,
CADM3, CADPS2, CALHM6, CALN1, CAMK2D, CAP1, CARD6, CARNMT1, CASP4, CASP7, CAVIN3, CBL, CCAR2, CCDC141, CCDC144A, CCDC169-SOHLH2, CCDC186, CCDC6, CCDC82, CCL1, CCL25, CCL3, CCL4, CCL5, CCM2,
CCND2, CCND3, CCR6, CCR7, CCSAP, CCSER1, CD109, CD164, CD180, CD2, CD244, CD28, CD37, CD53, CD6, CD7, CD70, CD74, CD79A, CD81, CD84, CD9, CD93, CD99, CDC25A,
CDC42BPA, CDH11, CDH18, CDH2, CDH8, CDHR1, CDK14, CDK18, CDK5R1, CDK6, CDKN2C, CDON, CDPF1, CELF1, CEMIP2, CEP85L, CEPT1, CERS6, CES4A, CHAC2, CHD1, CHD1L, CHEK2, CHI3L2, CHMP7,
CHORDC1, CHST11, CHST15, CHSY1, CHUK, CIC, CITED2, CKAP2, CLCF1, CLCN4, CLDN1, CLDN14, CLDN23, CLEC11A, CLEC17A, CLEC1B, CLIC6, CLINT1, CLN6, CLN8, CLNK, CLPB, CLPTM1, CLRN3, CLSPN,
CLSTN3, CMA1, CMBL, CMPK2, CMTM6, CNKSR2, CNNM1, CNOT7, CNTLN, CNTNAP1, CNTNAP2, COA7, COL19A1, COL21A1, COL5A3, COL8A1, COLEC10, COMMD8, COQ10B, CORO1A, COTL1, COX20, CPA2, CPA4, CPA5,
CPM, CPNE5, CPNE8, CPT1A, CREB5, CRISP3, CRMP1, CRTAP, CSF1, CSMD1, CSPG4, CSRNP3, CT45A10, CT45A5, CTBP2, CTC1, CTDSPL, CTNNA3, CTNND2, CTNS, CTSH, CTSZ, CX3CL1, CX3CR1, CXCL10,
CXCL12, CXCL13, CXCL14, CXCL9, CXCR2, CXCR3, CXCR4, CYCS, CYFIP2, CYP1B1, CYP20A1, CYP27A1, CYP2B6, CYP2J2, CYP4F3, CYRIB, CYSLTR2, CYTH4, CYTL1, DAPP1, DARS2, DCAF13, DCAF4L2, DCP2, DDI2,
DDX5, DDX56, DDX60, DDX60L, DEF8, DENND5B, DEPDC7, DGAT2L6, DGKB, DGKD, DGKI, DHCR24, DHCR7, DHRS12, DHRS3, DIAPH1, DIDO1, DLC1, DMD, DMRTA1, DMTF1, DNAH17, DNAH9, DNAJC10, DNAJC15,
DNAJC24, DNAJC6, DNM3, DOCK10, DOCK2, DOCK5, DOCK8, DOCK9, DPAGT1, DPH3, DPY19L1, DSC3, DSE, DSG1, DSG2, DSG3, DSG4, DTX1, DTX2, DUSP14, DUSP22, DUSP4, DUSP6, DZIP1, E2F7,
EFNA5, EFNB1, EFNB2, EFR3A, EGLN3, EGR1, EGR2, EGR3, EHHADH, EI24, EIF4A3, EIF4G3, ELAVL4, ELL2, EML1, EML5, EMX1, ENC1, ENDOD1, ENOSF1, ENTPD1, ENTPD2, ENTPD4, EOGT, EPB41L3,
EPB41L4A, EPHA2, EPS8, ERAP1, ERC1, ERICH3, ERICH5, ERV3-1, ESAM, ETNK1, ETV1, EVC, EVI2A, EVL, EXO5, EXOC2, EXOC6B, EXTL2, EYA4, EZH2, F13A1, F2R, F2RL1, F8A2, F8A3,
FABP5, FADS2, FAF1, FAM110B, FAM135A, FAM174B, FAM234B, FAM241A, FAM43A, FARP1, FARP2, FAT2, FAT4, FBXO22, FCMR, FCRL3, FCRL4, FCRL5, FDFT1, FDX1, FDXACB1, FERMT1, FERMT3, FERRY3, FGD2,
FGD4, FGD6, FGF13, FGFBP1, FGL2, FHAD1, FHIP1A, FILIP1L, FKBP15, FLCN, FLG, FLII, FLNA, FMN2, FMNL3, FN1, FOSL1, FOXA2, FOXE1, FOXO1, FREM1, FREM2, FRMD4A, FRMD8, FSTL3,
FSTL5, FUBP1, FUT7, FUT8, FXYD2, FYB1, G3BP1, GABARAPL1, GABRA4, GABRA5, GABRB2, GABRG3, GABRQ, GAGE12J, GAK, GALNT1, GALNT14, GALNT18, GALNTL6, GAPVD1, GAREM1, GAS7, GATA4, GBA3, GBP1,
GCFC2, GCH1, GCNT1, GID8, GIMAP1, GIMAP2, GIMAP4, GIMAP5, GIMAP6, GIMAP7, GIMAP8, GIT2, GJA3, GLB1L2, GLCCI1, GLIPR1, GLIS3, GLMP, GLRX3, GLS2, GNAQ, GNB4, GNG11, GNG12, GNLY,
GOLM1, GPAT2, GPAT3, GPATCH11, GPC4, GPC6, GPCPD1, GPNMB, GPR137B, GPR141, GPR15, GPR18, GPR180, GPR39, GPR65, GPS2, GRAMD2B, GRAP2, GRB10, GREM2, GRIK4, GRIN2A, GRK6, GSTT1, GTSF1L,
GUCY1A1, GUCY1B1, H1-0, H1-3, H2AC25, H2BC26, HABP4, HACD4, HARS1, HAT1, HCAR2, HCAR3, HCK, HCST, HDAC1, HDAC9, HEATR3, HECW2, HELLS, HELZ2, HENMT1, HERC4, HES2, HIF1AN, HIVEP3,
HLA-A, HLA-B, HLA-DMA, HLA-DMB, HLA-DOB, HLA-DPA1, HLA-DQA2, HLA-DRB3, HLA-DRB5, HMGCS1, HMGN3, HOXC9, HPRT1, HPSE, HRNR, HS3ST1, HS3ST3B1, HSD17B4, HSD17B7, HSP90AA1, HSPA12A, HSPA8, HSPG2, HSPH1, HTR1B,
HTRA3, HUS1, HYLS1, ICA1, ICMT, ICOS, IDI1, IER2, IFI27, IFI30, IFI35, IFI44, IFI44L, IFI6, IFIH1, IFIT1, IFIT3, IFNG, IFNLR1, IGF1, IGF2BP3, IGFBP3, IGSF1, IKBKE, IKZF1,
IL10, IL10RA, IL12RB1, IL12RB2, IL13RA1, IL18BP, IL18R1, IL18RAP, IL19, IL1B, IL23R, IL24, IL2RA, IL2RB, IL2RG, IL32, IL9R, ILDR2, IMPA1, IMPDH2, INIP, INKA2, INPP5D, INTS10, INTS6L,
INTS8, IPCEF1, IPO7, IQCJ-SCHIP1, IQSEC1, IRAK2, IRF1, IRF6, IRGQ, IRS1, IRS2, ISX, ITGA4, ITGA5, ITGA9, ITGB2, ITGB3, ITGB7, ITM2B, ITSN1, IVL, JADE2, JAG1, JAK2, JAKMIP2,
JCAD, KAZN, KBTBD8, KCNA1, KCNAB2, KCNC4, KCNJ12, KCNJ2, KCNJ3, KCNK13, KCNQ2, KCNQ3, KCNV1, KCTD12, KDM7A, KEL, KHDRBS3, KIAA0040, KIAA0513, KIAA1217, KIAA1549L, KIAA1671, KIF13B, KIF3B, KIF5C,
KIFBP, KITLG, KLHL3, KLHL4, KLRD1, KMO, KPNA5, KPNA6, KRT10, KRT17, KRT3, KRT5, KRT78, KRTAP7-1, KRTCAP2, KYNU, L1TD1, L3MBTL4, LACC1, LAIR2, LAMA1, LAMA4, LAMB1, LAMP1, LAPTM5,
LAX1, LCE1C, LCE1E, LCE1F, LCP2, LDHD, LEF1, LEPROTL1, LGALS1, LHFPL6, LHX2, LIMA1, LIME1, LINGO2, LIPH, LMBRD2, LMNB1, LMO4, LOC102724023, LOC102724971, LPAR5, LPCAT1, LPCAT3, LPP, LPXN,
LRIG3, LRP12, LRRCC1, LRRFIP1, LRRK1, LSM10, LTV1, LY9, LYPLAL1, LYRM2, LYRM4, LYRM7, LYST, LZTS1, MACROD2, MACROH2A1, MAGI2, MALT1, MAN2B1, MAP2K3, MAP3K13, MAP3K20, MAP3K21, MAP3K5, MAP3K9,
MAP7D2, MAPK10, MAPK4, MARCO, MARK1, MAST3, MAST4, MCAM, MCM4, MCOLN2, MCPH1, MCTP1, MCTP2, MDM2, MDN1, MED12L, MED13L, MEF2A, MEMO1, MEOX2, MEST, METAP2, METTL2B, MEX3B, MFAP3L,
MGST1, MICAL1, MICAL2, MICU2, MITD1, MKRN3, MLC1, MLKL, MLXIPL, MMP16, MMP7, MMRN1, MNDA, MNX1, MOSPD2, MOXD1, MPC1, MPEG1, MPZL1, MREG, MRPS10, MRPS7, MS4A1, MS4A6E, MSL3B,
MSMO1, MSR1, MSRB3, MT3, MTA2, MTARC2, MTCH2, MTHFD1, MTHFR, MTMR9, MTUS1, MTX3, MUC16, MUSK, MYCT1, MYD88, MYEOV, MYH9, MYL12A, MYO10, MYO16, MYO19, MYO1D, MYOF, NAA11,
NAALADL2, NAE1, NALF1, NAP1L3, NAP1L5, NAPG, NAV3, NCAM2, NCAN, NCOA7, NCR2, NDFIP1, NDRG1, NDST4, NDUFB6, NECTIN4, NEDD1, NEDD4L, NEO1, NEURL1B, NEUROG2, NEXN, NFATC2, NFIB, NFS1,
NHSL1, NHSL2, NID1, NIN, NINL, NIPAL3, NKAIN2, NKG7, NLGN4X, NLRC3, NLRP7, NME8, NOMO1, NOTCH1, NPDC1, NPM2, NPNT, NPR1, NPSR1, NPTN, NQO2, NR2F2, NRAS, NRG3, NRP1,
NRXN3, NSF, NT5C3A, NTNG2, NUDT18, NUP188, NUP62, NUP93, OAS1, OAS2, OAS3, OCA2, OGDH, OGDHL, OGG1, OLAH, OR1N1, OR2T10, OR2T3, OR4C6, ORMDL2, OSTF1, OSTM1, OTUD4, OTUD7B,
P3H2, PABPC4L, PACSIN1, PAFAH2, PAG1, PAGE5, PALM, PANK3, PANX1, PAPOLA, PARD6A, PARD6G, PARM1, PARP9, PATJ, PCBP3, PCDH10, PCDH9, PCDHA6, PCDHB11, PCDHGA10, PCDHGA11, PCDHGB5, PCDHGB6, PCDHGC3,
PCM1, PCNA, PDE10A, PDE1C, PDE4DIP, PDGFC, PDGFRL, PDLIM1, PDLIM2, PDLIM4, PEG10, PER3, PERP, PGLYRP4, PHEX, PHF20L1, PHF6, PHPT1, PHYHIP, PIDD1, PIEZO1, PIGN, PIGT, PIK3C2B, PIK3CG,
PIK3R1, PIK3R3, PINX1, PIP5K1B, PIP5K1C, PITPNB, PITX2, PKN1, PKP2, PLAG1, PLAU, PLAUR, PLCG2, PLEK, PLEKHA5, PLEKHF1, PLEKHG1, PLEKHG2, PLEKHO2, PLIN2, PLK2, PLXNC1, PMP22, PMPCB, POLK,
POMC, POMGNT1, POP5, POU3F1, POU4F1, PPARG, PPEF1, PPFIBP1, PPIP5K1, PPM1K, PPM1M, PPP1CA, PPP1R10, PPP1R16B, PPP1R3B, PPP2R2C, PPP3CC, PPP4R4, PPP6R1, PPP6R2, PPWD1, PRAG1, PRDM1, PRDM2, PRDM8,
PRDM9, PRG2, PRICKLE1, PRICKLE2, PRKAG2, PRKD2, PRKD3, PRMT7, PROX1, PRR14L, PRRG4, PRSS16, PRUNE2, PRXL2C, PSAT1, PSD3, PSMA3, PSMB2, PSMB9, PSME2, PTCH1, PTGER4, PTGR1, PTGS2, PTHLH,
PTK2, PTPN13, PTPN14, PTPN20, PTPN6, PTPN7, PTPRCAP, PTPRD, PTPRE, PTPRG, PTPRK, PTPRM, PUM3, PVRIG, PWP2, PYHIN1, RAB29, RAB30, RAB4A, RAB8B, RABGAP1L, RADX, RALGPS2, RAPGEF1, RAPGEF5,
RAPH1, RASAL2, RASAL3, RASGRP1, RASSF3, RB1, RBBP8, RBM47, RBMS1, RBPMS2, RCAN1, RCBTB2, RCC2, RDH11, REG4, RELL1, RESF1, RETREG1, REV3L, REXO2, RFLNB, RGPD6, RGS16, RGS2, RGS20,
RGS8, RHOBTB2, RHPN2, RIGI, RIMBP2, RIMS1, RIMS2, RIN3, RIOX1, RIPK4, RNASE6, RND3, RNF121, RNF149, RNF152, RNF180, RNF213, RNFT2, ROBO1, ROCK1, RORA, RORB, RPL17-C18orf32, RPS6KA6, RPSA2,
RRAGC, RRAGD, RRP12, RSU1, RUNX1, RYR2, S100A2, S100A4, S100A9, S100PBP, SAMD4A, SAMD5, SAMD9, SAMD9L, SATB2, SBF1, SCAMP2, SCAMP3, SCIMP, SCIN, SCLY, SCN2A, SCN3A, SCNN1B, SCO2,
SCPEP1, SDR42E1, SEC14L2, SEC14L3, SELENOI, SELENOP, SEMA3A, SEMA3C, SEMA3D, SEMA5A, SEMA6A, SEPTIN10, SERPINA1, SERPINA4, SERPINA9, SERPINB1, SERPINB2, SERPINB9, SESN1, SESN3, SETX, SF1, SFMBT2, SFRP2, SFXN1,
SGMS2, SGPP2, SH2D2A, SH3BGRL3, SH3D19, SHANK2, SHC3, SHPK, SHTN1, SIPA1L3, SIRPG, SIX3, SLAMF6, SLAMF8, SLC12A6, SLC12A7, SLC16A7, SLC1A4, SLC20A1, SLC24A3, SLC25A15, SLC25A17, SLC25A25, SLC25A30, SLC25A5,
SLC27A3, SLC28A3, SLC2A9, SLC35D2, SLC35D4, SLC35F2, SLC35F3, SLC36A1, SLC37A2, SLC38A3, SLC40A1, SLC43A2, SLC46A3, SLC4A2, SLC4A4, SLC6A12, SLC6A4, SLC7A2, SLC8A1, SLC9A2, SLC9A8, SLCO3A1, SLCO4A1, SLCO4C1, SLF2,
SLFN11, SLFN12L, SLFN5, SLIT3, SLITRK1, SMAD1, SMARCA4, SMC6, SMCHD1, SMIM14, SMIM22, SNX19, SNX7, SNX8, SNX9, SOAT1, SOAT2, SOCS2, SORBS1, SORBS2, SOS1, SOX13, SOX5, SOX9, SP140,
SP8, SPACA3, SPARC, SPART, SPATA18, SPCS2, SPDL1, SPECC1, SPHKAP, SPINK2, SPOCK1, SPOCK2, SPRED1, SPRY4, SPTSSB, SQLE, SREBF2, SRGAP2, SRGAP2B, SRGAP2C, SRRM1, SRSF1, SRSF6, SSPN, SSTR2,
SSX1, ST3GAL1, ST3GAL6, STAC, STAMBPL1, STAP1, STAP2, STAT1, STBD1, STK17A, STK32B, STK38, STK39, STK4, STK40, STRN, STXBP1, SUMF2, SUSD3, SUSD6, SV2B, SVIL, SWAP70, SYBU, SYNE1,
SYNE3, SYNGR3, SYNRG, SYTL2, TAC4, TACC1, TACR1, TAF13, TANC1, TANK, TAPBPL, TBC1D8B, TBC1D9, TBKBP1, TBX21, TC2N, TCIRG1, TCL1A, TDG, TEAD1, TECPR2, TENM2, TENM4, TENT5A, TENT5C,
TEP1, TESC, TEX13B, TEX9, TFAP2B, TFDP1, TFF2, TFPI2, TGFB2, TGFBI, TGFBR2, THEM5, THEMIS2, THSD7B, TIAM1, TIGAR, TIRAP, TKT, TLL2, TLR2, TM7SF3, TMBIM4, TMC6, TMC8, TMCO1,
TMEM100, TMEM109, TMEM126A, TMEM126B, TMEM144, TMEM154, TMEM156, TMEM165, TMEM175, TMEM179B, TMEM192, TMEM200A, TMEM244, TMEM273, TMEM45A, TMOD2, TMPRSS15, TMPRSS3, TMSB4X, TMTC1, TMX3, TNF, TNFRSF10B, TNFRSF11A, TNFRSF11B,
TNFRSF14, TNFRSF19, TNFRSF1A, TNFRSF1B, TNFRSF21, TNFRSF9, TNFSF14, TNFSF4, TNKS, TNNC1, TNNI1, TNS4, TOX, TOX2, TOX4, TP53BP2, TPBG, TPMT, TPO, TPP2, TPRG1, TPST2, TRA2A, TRAF3IP3, TRAFD1,
TRAM1L1, TRAM2, TRANK1, TRAPPC10, TRAPPC3, TREM1, TREML4, TRERF1, TRIB2, TRIM2, TRIM21, TRIM22, TRIM49B, TRIM61, TRPC1, TRPM7, TRRAP, TSC22D1, TSPYL5, TTC39C, TTF2, TTPAL, TTR, TTYH3, TUBA4A,
TUBB2A, TUBB2B, TUBG1, TUT7, TXLNA, TXNDC5, TYRP1, UBA3, UBA6, UBAC2, UBASH3B, UBE2L6, UBE2QL1, UBE4A, UEVLD, UGGT2, UGT2A3, UGT2B7, UHMK1, UNC13B, UNC13C, UNC93B1, UQCRB, USP15, USP48,
USP53, UTRN, VANGL1, VAV1, VCAN, VCL, VEZT, VIM, VOPP1, VPS16, VPS36, VPS37A, VPS72, VWCE, VWDE, WASHC3, WDFY1, WDFY3, WDFY4, WDR1, WDR37, WIPF1, WNK1, WWC1, WWC3,
XAF1, XBP1, XIRP1, XK, XPO7, XRRA1, XYLT1, YBX3, YES1, YTHDC2, YWHAB, ZAP70, ZBP1, ZBTB10, ZC3H12C, ZC3HAV1, ZCCHC2, ZDHHC18, ZDHHC21, ZFHX4, ZFP36, ZFP36L2, ZFP69, ZMIZ1, ZNF10,
ZNF117, ZNF141, ZNF274, ZNF281, ZNF30, ZNF329, ZNF382, ZNF395, ZNF460, ZNF462, ZNF516, ZNF521, ZNF544, ZNF549, ZNF558, ZNF561, ZNF57, ZNF583, ZNF79, ZNF804A, ZNF81, ZNF827, ZNF831, ZNFX1, ZP4,
ZSCAN23, ZSWIM6

Study: GSE135030
